Set: CPC018 MCF7 24H-am580-10.0
Species: Homo sapiens
Database: Enrichr library LINCS L1000 Chem Pert
Set type: genes differentially expressed after treatment with a drug or compound
Resource: https://clue.io/

Up-regulated or higher (68):
ABHD6, ACSBG1, ADAMTS7, AKT1, ANGEL2, ANXA2P1, ANXA2P2, API5, APIP, ASRGL1, BLOC1S1, BMP7, BTF3P11, CAV2, CD55, CDKN2D, CEP76, CPD, CRYGB, DICER1, EDA2R, ELL, ENTREP3, EPCAM, ERG28,
FDFT1, FERMT2, FUBP1, GABBR2, GJD2, GRIK1, HESX1, HFE, HK1, HNRNPA3, IQGAP1, ITGB5, MYO1F, NAV2, NPEPL1, NR4A3, NUS1P3, PKLR, PLCE1, PLP1, PLXNA1, PPIL2, PPP1R14B, PRX, RAC2,
RECK, REEP4, RPA1, RPL18, RREB1, SERPINB13, SLC27A3, SLC29A1, SLC3A2, SOX11, TAF6, TMCO1, TP53BP1, TRIM13, WNT7A, WSB2, XK, YME1L1

Down-regulated or lower (42):
AAGAB, ABCC6, ACOX1, ANKRA2, ARHGAP22, ASMT, ATP6V0E1, BAHD1, BCAT1, BID, CASP10, CLSTN3, DLEC1, DNAJA2, DNAJC4, DYNLL1, FAM234B, FAM53B, GLRX, GPR161, HLF, HLTF, ICAM3, MSRA, MTF2,
NET1, NMT1, NPY, NR0B1, NR0B2, NVL, OPLAH, P2RY14, P2RY2, PIGB, RBCK1, RETREG2, REX1BD, RSRP1, TCFL5, WIPF2, ZNF862
